Organism: Homo sapiens
Source: Harmonizome dataset LINCS L1000 CMAP Signatures of Differentially Expressed Genes for Small Molecules
Set type: small molecule perturbation
Association: gene-small molecule associations by differential expression of gene following small molecule perturbation
Measurement: gene expression by L1000 assay

Increased expression (44):
1060P11.3, ADH1B, AKR1C1, AKR1C2, AKR1C3, ALDOB, CALB1, CCL20, CD74, CP, CRABP2, CRYBG1, CSTA, DEFB1, GLUL, GSTA1, HLA-B, HLA-DPA1, HLA-DRA, HLA-DRB1, HMOX1, IFI27, IGFBP2, IPO13, LAPTM5,
LMO2, LPCAT1, MAN1A1, MAOA, MMP7, PIK3R1, PLAAT4, PLEKHA5, PRAME, S100A8, SEMA5A, SPINK1, ST3GAL5, TKT, TRIM2, USP18, VAT1, VTCN1, ZFP36L2

Decreased expression (20):
- SERPINE1 (serpin family E member 1)
- LAMC1 (laminin subunit gamma 1)
- MCAM (melanoma cell adhesion molecule)
- PEG3 (paternally expressed 3)
- MLLT11 (MLLT11 transcription factor 7 cofactor)
- MICAL2 (microtubule associated monooxygenase, calponin and LIM domain containing 2)
- PPP1R15A (protein phosphatase 1 regulatory subunit 15A)
- TGFBI (transforming growth factor beta induced)
- CALD1 (caldesmon 1)
- EFNB2 (ephrin B2)
- CSRP1 (cysteine and glycine rich protein 1)
- PLCB4 (phospholipase C beta 4)
- AK1 (adenylate kinase 1)
- COL1A1 (collagen type I alpha 1 chain)
- RBP1 (retinol binding protein 1)
- TAGLN (transgelin)
- DUSP5 (dual specificity phosphatase 5)
- EREG (epiregulin)
- IER3 (immediate early response 3)
- PRSS3 (serine protease 3)

Gene list: BRD-U60236422_WH-4-025_HEPG2_24_h_1.11_um
